SPI1
Homo sapiens, Harmonizome dataset LINCS L1000 CMAP CRISPR Knockout Consensus Signatures

Spi-1 proto-oncogene. This gene encodes an ETS-domain transcription factor that activates gene expression during myeloid and B-lymphoid cell development. The nuclear protein binds to a purine-rich sequence known as the PU-box found near the promoters of target genes, and regulates their expression in coordination with other transcription factors and cofactors. The protein can also regulate alternative splicing of target genes. Multiple transcript variants encoding different isoforms have been found for this gene. [provided by RefSeq, Jul 2008] (NCBI Entrez Gene Database, 6688)

Link: https://ncbi.nlm.nih.gov/gene/6688
Set type: gene perturbation
Association: gene-gene associations by differential expression of gene A following perturbation of gene B
Measurement: gene expression by L1000 assay

Increased expression (250):
GAPDH, IGFBP5, SPINK1, ADIRF, LGALS4, CLCA1, SDC2, PCK1, REG1A, GLUL, FCGBP, SCRG1, FGFR3, CIAO3, GJA1, IKZF1, PLA2G2A, MMP12, MUC2, CA12, AP3S1, HEBP2, CHI3L1, REG3A, KRT20,
NUDT11, DEFA5, ADAMDEC1, COMP, NDUFV2, RSL24D1, TFF3, TXNIP, TIMM22, SLC16A1, PRDX4, ALDH1A1, ID1, CASP2, RPS5, FABP1, CD40, SELENOF, ADAM28, AREG, TM4SF4, APOD, RCN2, ID3, FAM3C,
IPO13, E2F2, CENPX, MAOA, REG1B, UGT2B15, HMGB3, SELENOP, GOLT1B, SDHD, SPINK4, SST, TRAPPC2L, MAN1A1, PTTG1, PERP, MMP9, PPP1R16B, RBX1, DEFA6, PIGR, PRKAR2B, RPA3, ECI2, HOXC6,
MAP7, FAM162A, TBL1XR1, CAPZA2, CCNB1, CLU, CFD, GPX2, TMEM14B, NDUFA6, SNRPG, RBBP4, MRPL18, SELENOT, NCK1, STMN2, TSPAN6, GLUD2, ENPP2, CD209, ITGB3BP, MYCBP, TWF1, TMEM14A, CALD1,
UFD1, TMT1A, STT3A, TMEM50B, COMMD8, MXRA7, DEF8, ABCD3, TOMM22, PSMA2, MRPL42, CKS2, EIF2S3, FDX1, PDCD10, GUCA2A, RPL14, OLFM4, ZG16, MPC2, PCOLCE2, ADM, H1-2, ACOT13, FOXD1,
KRT5, SSR1, BEX1, SNAI2, ADH1C, ATP5PF, CA2, SOD1, COMMD10, NUTF2, HNRNPL, SSBP1, PPA2, MRPL39, KRT6B, CLEC3B, COX7A2, ISYNA1, HSD11B2, FXYD2, NPM1, PCLAF, ARL6IP1, F3, SKIC8,
SCGB1D2, HSD17B2, TCTN2, RPS25, LAMTOR3, ATP2B2, SPINK2, GNAO1, TXNDC15, TXNL1, TMEM126B, NUSAP1, CLEC2B, EEF1B2, ACAT1, DCXR, OLFM1, METTL5, CNOT4, TRAM1, GSTM3, VIL1, RANBP1, PSMB3, ALDOB,
HMGB1, MAT2B, AOC1, TTYH1, ANGPT1, CDKN2C, ATP1B3, MRPS16, DSTN, CGRRF1, CLDND1, RGCC, MAB21L2, COPS4, RAB4A, EEF1E1, SEPTIN11, MT3, TPRKB, PBLD, FSD1, SGPP1, PCCA, RAB1A, RPL13,
MOB4, VTCN1, HMGB2, P2RX5, MRPL13, NTS, RWDD1, KRAS, DCK, ADH5, SLC3A1, DAXX, ITGAE, SLC17A4, TMEM176A, SKAP2, PPP3CA, PRPH, CTNNB1, RARRES1, CDC42, SLC17A7, ATG5, SCN3A, GTF2A2,
NRN1, ANKRD12, RPL10A, ETFA, SDHAF3, ABCG2, TMEM106C, LSM2, RAB25, RAMP1, PSMA1, UGT2B17, TMEM47, NDRG1, MRPL11, COLEC12, LYPLA1, HLA-DOB, MSRA, ANKS1B, LSM3, FKBP5, RBM3, PHB1, DDHD2

Decreased expression (250):
MX1 IFI44L LGALS3BP AQP3 TNFSF10 IFIT1 ISG15 BST2 HERC5 TNNC1 NIBAN1 IFI44 SVIL IFI27 COL4A5 LGALS13 KLHL41 ARID4A DLK1 TACSTD2 LAMP3 MLPH HERC6 HSPA1A IL32
TNNC2 TNFAIP3 CKM ACTA1 KAZN MB LIMCH1 OAS1 DAPK1 STAT1 CD55 ZNF185 LYPD1 OAS3 KRT7 DACH1 CRISP3 OXTR MSRB2 ABLIM1 RFTN1 IGFBP4 ANOS1 TNIP1 MYBPC1
FLRT3 CAPN3 IFIT3 TGM2 IRF9 RRAGD CYP4B1 TTN SOX11 ALCAM BASP1 C5AR1 DNAJA3 NAV2 PSMB8 SORL1 PIK3CD GALNT7 SMPX MICAL2 IRS2 MX2 PDLIM5 CSRP3 SLC19A2
RNF167 OAS2 SLC43A3 MYL1 MGLL TNS1 MSLN SLPI CTNND1 HACD1 IRF7 MYOZ2 CDKN1A CDH3 MYL2 HSPB8 NEFH SEMA3C IFI6 ANXA3 SPAG1 SCEL PAK1 MYO1C ADO
ZFAND5 PACSIN2 PPP1R15A PXDN VLDLR MVP RRAD SCUBE2 NR4A2 GALNT6 RSAD2 S100A12 USP18 EGR2 ZDHHC6 IER2 TSPYL5 ITGA3 TNFRSF21 TSPAN8 DST RET COL1A1 JARID2 HSPH1
CFB FXYD3 ENO3 HCP5 MAGED1 CHD9 TIMP1 BEX3 CHST15 RIGI DHRS2 TRIP6 CLGN RRBP1 ARMCX1 LAPTM4B ADRB2 CXCL1 ADGRF5 QPRT IFRD1 EDNRA IFITM1 LBH WARS1
MYH2 PLK2 SCGB1A1 EGFL6 IFI16 PLXNC1 SAMD9 TRIM14 TJP2 FN1 HLA-C TRIM22 BIN1 PLXNB2 HK1 COL4A1 GSDME HBB SP110 TUG1 ATP2A1 FBP1 LUM SEMA4D P4HA2
PIP4K2A PARP12 FCN1 ACSL1 HLA-F IFIH1 SELL GPC3 CEACAM6 DNAJB1 STK10 FOSB LONP1 AZGP1 TNNI2 HECA SYNPO2L FOSL2 HCLS1 ATF3 PARD3 HLA-B MTRR RRP12 LTF
DDX60 TFAP2C MYBPC2 TNFRSF10B PDZRN3 TACC2 ATP2A2 RETREG1 TBC1D4 CELF2 APOBEC3A CX3CR1 UBR4 PRUNE2 RUNX3 WNT5A MYH3 SPOCK2 EPHA2 TNIK WT1 GAB2 MMP7 LRIG1 FMO2
PDZK1IP1 VGLL4 XAF1 MAP7D1 BCL3 GPRC5A ADGRL2 DNAJB2 TNNI1 CTSH AFF1 RNF144A PBX3 FXYD5 RIN2 CCND3 NCF2 EPB41L2 SLC22A4 BAZ2B CUX1 PNMA2 WDR45 SRD5A1 ZYX
